# Vandetanib_NCI-H661

Organism: Homo sapiens
Source: Harmonizome dataset Tahoe Therapeutics Tahoe 100M Perturbation Atlas
Set type: drug perturbation
Association: gene-drug perturbation associations by differential expression of gene following drug perturbation
Measurement: gene expression by RNA-seq

Vandetanib perturbation in NCI-H661 cell line (Tahoe Therapeutics)

Increased expression (100):
HSP90AB1, PABPC1, HSPD1, NPM1, TMSB4X, MATR3, YES1, NCKAP1, USP3, HNRNPU, YWHAE, HSP90AA1, SF3B1, PEG10, NOP58, SRP54, MTF2, DNAJC5, SET, ATAD2, PUM1, PCBP2, HMGB2, SUPT5H, ACTR2,
ATP5F1B, TAF1D, NUCKS1, ZNF292, HNRNPM, PDIA6, FUBP1, TOP2A, CCT5, EPB41L2, FAM171B, PDGFC, KIF1B, EIF4G2, THBS1, OLA1, YWHAQ, MYL6, BCLAF1, POLR2B, MEMO1, UBR5, PA2G4, MRPS30, GPCPD1,
ACTR3, ARL6IP1, HDAC2, YBX1, CKAP2, MYH10, MIER1, CSDE1, COPB1, UBE2B, TLK1, CTNNB1, PRPF40A, KAT6A, SPAG9, IWS1, VDAC1, EIF3E, ANP32A, CSE1L, RDX, SLC25A5, OSBPL8, CRY1, YAP1,
MKLN1, RBM25, TYMS, BZW1, PTGES3, UBQLN1, UBA2, PAWR, EIF4G1, RSRC2, AFF4, HNRNPA2B1, RHEB, MORF4L1, HDAC9, PSMD14, SEPTIN7, FAM168A, BAG4, ECT2, HNRNPH1, SMC3, TLK2, RTN4, CKAP5

Decreased expression (100):
IMMP2L CADM2 COL11A1 CTNNA2 ERBB4 TENM3 CTNNA3 PARD3B PTMA TMSB10 HS3ST5 RBMS3 VIM PCLO TRIO WSB1 ADGRV1 CDH6 PCDH9 GAPDH SLIT2 FTL FNDC3B MDK NPAS3
HCN1 RPS8 GPC3 ROBO1 RAD51B SIPA1L3 ADGRL2 SNX6 RPS16 RPS6 CSMD3 RPL35A CUX1 RPL37 SAMD4A SHROOM3 HMCN1 GALNTL6 AHNAK KCTD16 NCOR2 P4HA1 MARCKS PCDH7 LAMC1
RPL31 STAT3 MBD5 ADGRL3 NEBL DOCK5 SMYD3 RAB31 TPT1 TRPS1 RPLP1 NTM ABCA1 CDH4 ATXN1 LRRC4C NIPBL RPL36 TTC28 NXN GULP1 BCAS3 ANKRD33B LHFPL6 ANK2
MAML2 RPS21 GSE1 PRKAG2 BPTF NRG1 PRSS23 VCL PBX3 RPLP2 EIF4G3 RPL34 NCAM2 GREB1L B2M RASAL2 RPS13 MTHFD1L BACH2 LRMDA ITSN1 NFIA FBXO17 ARHGAP24 PRELID2
